# BRD-K92428232_GSK-461364_HCC515_24_h_0.04_um

Organism: Homo sapiens
Source: Harmonizome dataset LINCS L1000 CMAP Signatures of Differentially Expressed Genes for Small Molecules
Set type: small molecule perturbation
Association: gene-small molecule associations by differential expression of gene following small molecule perturbation
Measurement: gene expression by L1000 assay

Increased expression (40):
- 1060P11.3
- ANXA1 (annexin A1)
- AURKA (aurora kinase A)
- BIRC5 (baculoviral IAP repeat containing 5)
- CALM1 (calmodulin 1)
- CCNB1 (cyclin B1)
- CCT6A (chaperonin containing TCP1 subunit 6A)
- CDC25B (cell division cycle 25B)
- CDCA8 (cell division cycle associated 8)
- CDH1 (cadherin 1)
- CDKN3 (cyclin dependent kinase inhibitor 3)
- COL2A1 (collagen type II alpha 1 chain)
- CTSD (cathepsin D)
- DLGAP5 (DLG associated protein 5)
- ESPL1 (extra spindle pole bodies like 1, separase)
- FSCN1 (fascin actin-bundling protein 1)
- H2AC6 (H2A clustered histone 6)
- H2AZ2 (H2A.Z variant histone 2)
- HK1 (hexokinase 1)
- KIF20A (kinesin family member 20A)
- KLK10 (kallikrein related peptidase 10)
- KPNA2 (karyopherin subunit alpha 2)
- KRT23 (keratin 23)
- LAMP3 (lysosome associated membrane protein 3)
- LSM5 (LSM5 homolog, U6 small nuclear RNA and mRNA degradation associated)
- LTBP1 (latent transforming growth factor beta binding protein 1)
- LYZ (lysozyme)
- MELK (maternal embryonic leucine zipper kinase)
- MFAP5 (microfibril associated protein 5)
- MYBL1 (MYB proto-oncogene like 1)
- NDC80 (NDC80 kinetochore complex component)
- NUP62 (nucleoporin 62)
- PLK1 (polo like kinase 1)
- PTGS1 (prostaglandin-endoperoxide synthase 1)
- SLC7A11 (solute carrier family 7 member 11)
- TAX1BP1 (Tax1 binding protein 1)
- TPX2 (TPX2 microtubule nucleation factor)
- TRPS1 (transcriptional repressor GATA binding 1)
- WT1 (WT1 transcription factor)
- YKT6 (YKT6 vesicular SNARE protein)

Decreased expression (44):
- ALDH1A1 (aldehyde dehydrogenase 1 family member A1)
- ANXA3 (annexin A3)
- ATP1B1 (ATPase Na+/K+ transporting subunit beta 1)
- BASP1 (brain abundant membrane attached signal protein 1)
- BLNK (B cell linker)
- CASP7 (caspase 7)
- CDKN1C (cyclin dependent kinase inhibitor 1C)
- CEACAM6 (CEA cell adhesion molecule 6)
- CHST15 (carbohydrate sulfotransferase 15)
- CLU (clusterin)
- COQ8A (coenzyme Q8A)
- CXCL1 (C-X-C motif chemokine ligand 1)
- CXCL6 (C-X-C motif chemokine ligand 6)
- DNMBP (dynamin binding protein)
- DST (dystonin)
- FIS1 (fission, mitochondrial 1)
- GALNT14 (polypeptide N-acetylgalactosaminyltransferase 14)
- GATA3 (GATA binding protein 3)
- GPM6B (glycoprotein M6B)
- GPX1 (glutathione peroxidase 1)
- GSTP1 (glutathione S-transferase pi 1)
- GUCY1A1 (guanylate cyclase 1 soluble subunit alpha 1)
- IGHM (immunoglobulin heavy constant mu)
- JCHAIN (joining chain of multimeric IgA and IgM)
- LGALS3BP (galectin 3 binding protein)
- LRIG1 (leucine rich repeats and immunoglobulin like domains 1)
- LSP1 (lymphocyte specific protein 1)
- ME2 (malic enzyme 2)
- MYC (MYC proto-oncogene, bHLH transcription factor)
- NAMPT (nicotinamide phosphoribosyltransferase)
- NPTX2 (neuronal pentraxin 2)
- PCNA (proliferating cell nuclear antigen)
- POLG2 (DNA polymerase gamma 2, accessory subunit)
- PSD3 (pleckstrin and Sec7 domain containing 3)
- RARRES2 (retinoic acid receptor responder 2)
- RGS5 (regulator of G protein signaling 5)
- S100A9 (S100 calcium binding protein A9)
- SLC15A2 (solute carrier family 15 member 2)
- SPINK1 (serine peptidase inhibitor Kazal type 1)
- SPTBN1 (spectrin beta, non-erythrocytic 1)
- TCIM (transcriptional and immune response regulator)
- TFAP2B (transcription factor AP-2 beta)
- TNFSF10 (TNF superfamily member 10)
- WASHC4 (WASH complex subunit 4)
